Organism: Homo sapiens
Source: Harmonizome dataset LINCS L1000 CMAP Signatures of Differentially Expressed Genes for Small Molecules
Set type: small molecule perturbation
Association: gene-small molecule associations by differential expression of gene following small molecule perturbation
Measurement: gene expression by L1000 assay

Increased expression (79):
1060P11.3 ALOX5AP APBB2 ARHGAP29 ARL4C ASS1 AUTS2 AZGP1 BSG CA2 CD24 CEBPD CKB CNN3 COL5A2 CPB1 CRABP2 CXCL10 CXCR4 DNAJA3 DUSP1 EGLN3 FUT1 GAL GJA1
GNA15 GRB7 H1-2 H2AC6 H2BC12 H2BC12L H2BC5 IFNAR1 IGFBP2 IL32 ITGA4 JUP KRT18 LAMP3 LDOC1 LIMCH1 LPL MEST MOSPD1 NEFH NETO2 NMU NNMT NOL3 NR2F1
P3H2 PCLO PDZD2 PEG10 PIK3CA PLA2G4A PLEKHM1 PMM2 PTPRK RGCC RGS1 RNASE1 SAMSN1 SOX11 SPON2 SPRED2 SUPV3L1 TFPI2 THY1 TNFRSF21 TRIB2 TRIB3 VEGFA VPS28 VPS72
WT1 ZEB1 ZFP36 ZFPM2

Decreased expression (52):
TFF1, SPINK1, RARRES1, CYTL1, CXCL12, FOLR1, OLFM4, PRSS2, RPS11, ERAP2, CRISPLD2, PLN, MYH11, CFH, E2F2, PLEKHB1, TCN1, AKAP7, KIF14, CXCL8, GSN, DARS1, TSPAN8, ALCAM, TGFBR2,
TMEM87A, S100P, TACC1, ATP6V0E2, SLC6A14, CXCL5, SLC27A2, CNN1, APOD, DES, PEBP1, MLANA, PURA, PSCA, CYP1B1, FBXL12, EPCAM, ALDH1A1, HOOK2, GMDS, CD59, LGR5, PIK3R1, PSMG1, SORBS1,
STEAP1, LRP4

Gene list: BRD-A61470182_N-FORMYLMETHIONYLALANINE_HA1E_24.0_h_10.0_um
